# CA-75-HA22_10uM (part 1 of 2)

Organism: Homo sapiens
Source: Harmonizome dataset NIBR DRUG-seq U2OS MoA Box Gene Expression Profiles
Set type: drug perturbation
Association: gene-drug perturbation associations by differential expression of gene following drug perturbation
Measurement: gene expression by RNA-seq

Dose=10uM, Sns-032, CDK9 Inhibitors;CDK2/Cyclin E Inhibitors;CDK7 Inhibitors targeting CCNE1, CDK2, CDK7, CDK9, CCNA1, CCNE2 (Novartis, 3025986)

Increased expression (1293):
RPLP1, TMSB10, EGR4, PFN1, SERF2, RPLP2, RPL12, RPS2, YBX1, GNAS, SH3BGRL3, RPS12, TIMP1, RPLP0, COTL1, NME1-NME2, OAZ1, IER3, OST4, SELENOW, TMA7, COX6B1, PPP1R14B, FTH1, FKBP1A,
NBEAL1, ARC, RPS20, RPSA, FTL, ELOB, PHLDA2, HRNR, SLC25A39, UBA52, S100A10, RPS21, RANBP1, TAGLN, MZT2B, ATP6V0B, DUSP2, GUK1, IER2, MZT2A, UQCRQ, RPS11, RPL9, CHCHD2, UBL5,
NDUFAF8, BRK1, TUBA1B, RPL27A, IRAK1, PSMD2, DISP3, OCIAD2, S100A9, GSTP1, RPL35, NME2, TSPO, TMEM147, PRELID1, ATOX1, COX6A1, RPL32, S100A6, ATP5F1E, ATP5F1B, RPS24, CTSB, MYL12B, GPX4,
DNPEP, ARPC1B, RSL24D1, S100A11, COX8A, RPL31, PRDX5, LARP6, POTEF, MDH2, S100A2, ITGB5, RPL27, PGK1, RPS27A, LSM4, TNF, RPL8, VIM, TBCB, FOS, RNASEH2A, SNF8, MTCH1, RPL38,
C19orf33, RPS28, NDUFB2, MDK, TMBIM6, EIF4G2, ARPC2, NPC2, CDH17, PRDX1, TAGLN2, FAU, TXNL4A, APRT, CD59, ATP5PF, NENF, COXFA4, TGM2, RPS19, CALM3, UQCR10, BEST1, RHOA, RRAD,
TYMS, CLPTM1L, LY6E, HCFC1R1, HBA1, SRP14, RNASEK, GPX1, AKR1B1, PEA15, TMED9, NEDD8, RPS9, ANXA2, SEC61B, B2M, ATP5MC1, PCBP2, CD81, HSBP1, SPARC, DDOST, NME1, PPDPF, C11orf96,
TUBA1A, CDK2AP1, YBX3, CDK4, ECHS1, RPS10, CSDE1, XAGE1A, NDUFB9, CSNK2B, SELENOH, NME4, SRMS, ACTG1, RPL22, RPL36, TPM2, HINT1, TAF10, EGR1, CYB5R3, ROMO1, UQCRH, BTN3A3, GADD45B,
RPS17, MYL9, SLC25A21, COX4I1, EIF3C, DBI, HMGA1, C12orf57, TXNDC17, CCNI, RPS23, KDELR2, CLIC1, PFDN5, SSR4, RPS3A, EI24, BUD23, RBM3, COX7A2, POLR2L, CST3, NBDY, LIMK2, VTI1B,
PDIA6, RAN, SNRPD2, BOLA3, UQCR11, TMEM219, RPS13, HBA2, NDUFS5, TPI1, SNRPC, HLA-B, BLOC1S1, FOSB, ITPA, CAP1, BEX2, CSRP1, PPIA, PCBD1, LSM5, ATP5MF, COX7C, CYCS, MYDGF,
COX5A, P4HB, HDGF, SELENOM, RPL3, KCNMA1, RPL26, SOD1, RPL35A, PYCR1, TMED3, RPS15, B4GALT2, CUTA, PSMB4, AP2M1, POLR2I, TOMM7, NHP2, RPL39, C12orf75, MCRIP1, DUS1L, PABPC1, COX6C,
TMED10, NDUFB8, XRCC6, CAPNS1, FLII, RPL15, MT2A, PPIB, ATP5MG, TFDP1, FKBP1C, RPL37, COPS9, OLA1, ANXA5, EEF1B2, CD99, LTAP1, PHPT1, LMAN2, BIRC5, RPS6, CD63, ATRAID, ATP5ME,
ANAPC16, SPCS1, AHCY, LAMTOR1, TXN2, COX5B, NDUFC2, RTN4, C5orf46, AUP1, EIF3K, HLA-A, RPL14, NUTF2, CAPN2, CKS1B, SSR3, TRMT112, CIB1, RNF7, PABPC4, POLR2F, NOP10, NDUFS6, RPS5,
UBB, RPL23A, ARF5, UQCRC1, CTTN, GPAA1, SF3B6, NDUFA7, BCL7C, PEBP1, RPL28, TLE5, PARK7, SUMO2, LDHB, RNF103-CHMP3, CIAO2B, CLTB, ATP5MC2, GABARAP, NDUFA3, RPL18A, MYL6, JTB, MPRIP,
GET3, NDUFB11, CDC42, MAZ, TXNDC5, HLA-C, TPGS2, OSTC, POMGNT1, COMMD1, SFTPA2, PIGT, DMKN, VEGFB, NDUFA13, ARPC4-TTLL3, NTAN1, COMMD6, CNIH1, PAGE2B, DRAP1, FURIN, ERGIC3, POLR2E, LINC02762,
PFDN2, NDUFAF3, PRDX4, PDZD11, TK1, DYNLRB1, AXL, RPL7, COX17, CALM1, TAX1BP3, NDUFB4, RPL4, FBXW5, RPS26, CD151, TMSB4X, EIF5AL1, CAPZB, TMEM134, LAMTOR5, SVIP, NT5DC2, QSOX1, RPL11,
RCN1, FSTL1, DDTL, MAGEA4, PHB2, MT1H, MRPL33, CNPY2, DCXR, VPS72, CSTB, PSMA7, PSMC3, NDUFA11, IFITM3, CHGA, CXCL8, AGPAT1, MMP9, FLOT1, VGF, RPS29, GNAI2, MYBL2, CAMTA1,
IER3IP1, VSTM1, C8orf33, FRMD6, SMDT1, GHITM, TMEM54, PDCD5, HEBP2, KRT81, METTL26, RPL10A, TOMM5, IFITM2, CERS2, TMED2, GTF2A2, CLEC11A, COX7A2L, PSMB3, REEP5, PLAUR, NELFCD, CYB5A, PGRMC1,
HNRNPC, JSRP1, DCTD, NAXE, METRN, RHOC, MCFD2, USB1, MYL6B, ENO1, RPL30, COPS6, EIF3I, COL4A2, C1QL1, TNNT1, MRPL52, ZFP36, RNF11, SLIRP, TMED4, VOPP1, MRPS15, EFHD2, MYL12A,
ANAPC11, SSR2, PRDX2, RFLNB, UBE2S, HIGD2A, SOCS1, BSG, PCLO, MAPKAP1, CKLF, TMEM98, ATP6V1G1, ITGAE, CYTL1, RPA3, DGUOK, MGST3, WSB2, SEC61G, RPS25, TMEM160, MAP1LC3B, PSME2, SNRPF,
PEPD, BOLA2B, EVA1A, LSM7, BCAP31, NDUFB6, BAG6, TMEM14B, ANXA1, GLIPR1, TMEM109, LOC112694756, RPS27, TUSC2, DGCR6L, POLR2C, TMEM14C, MIS18A, EMC10, KISS1, RPN2, RPL36A-HNRNPH2, EMP3, PARVA, SKP1,
NPPB, MGAT4B, IL32, LSM2, PLP2, TAF4B, SDHB, KCNH8, SLC25A5, ACOT7, PPP1CA, LGALS1, IFI27L2, MPV17, TMEM179B, ARF4, CALU, RPL26L1, NDUFAB1, IER5L, TOMM34, ATP5MC3, WDR45, TXNRD2, LAGE3,
ETHE1, EIF1, NACA, SNX3, GPNMB, STMP1, PPT1, BANF1, SOD2, COMT, MLEC, NDUFA6, NPM1, ARPC1A, TMEM106C, RBX1, PRDX3, PCLAF, RCAN2, FGF1, SDC4, CD9, PPP3CA, TMEM14A, SERPINA1,
TADA3, PSMD8, UFD1, ITGB1BP1, HSP90AA1, ATP6V0E1, MTHFD2L, EIF3H, ERCC1, MMP3, POLR2G, APLP2, PSMB2, APH1A, CLU, HAX1, TSPAN4, CERS6, SZRD1, ADIPOR1, PSME1, FAM43A, TGFB1, PSMC4, NDUFB7,
TUSC3, CD164, YWHAE, SPCS3, PDAP1, TSR3, RAD23A, HIGD1A, RPL41, MXRA7, CNN3, SEM1, C1orf122, SAA2, SAMD4B, FXYD5, PAGE2, SUN3, MRPL24, RPS18, MDH1, FIBCD1, ERP29, SRSF9, APEH,
BID, ZDHHC2, CAPZA1, CIB2, SMPD4, SERPINE1, RPN1, CD44, AOX1, TIMP2, GDI1, QDPR, NDUFA2, LAPTM4B, STOML2, DEF8, TMEM230, MRPS16, PDIA3, ADM, TALDO1, CAVIN1, DRC7, TEX261, PRELID3B,
RPS6KB2, PHF19, UFC1, ECH1, HMGN2, MAP3K13, RAI1, MTPN, SELENON, GTF3A, PSMB7, IGFBP7, CREG1, IGFBP6, LEPROT, ZBED11, CCN2, RPS6KA4, NDUFA1, ZNHIT1, DNAJC25-GNG10, TPST2, THOC7, MRPL11, NDUFB3,
DHFR, AKT1, TIMM8B, ERO1A, RNASE1, ATP6V1E1, TRAPPC2L, CTSC, MFSD2B, ITM2B, TM7SF3, UNCX, EGFL7, TMX2, TPM4, SMCO4, RAB1B, UROS, HYOU1, ITCH, GGH, CCT5, SEPTIN2, LAMC2, DNPH1,
GTF3C6, TSTD1, CCND1, CXCL3, CSAG3, FIBP, RALY, SERINC3, ABHD14B, TOX4, VMA21, YWHAQ, STK25, RAMP2, CFH, PSMD4, GNB2, GNG4, ELOC, HSP90B1, NABP2, UBE2E3, CAV1, WTIP, DCTN3,
SNX17, YWHAB, PTMS, HMGN1, LAMP1, KDELR1, RPS8, ATP5PD, TCP1, GTSF1, NCS1, FOXM1, PCSK7, PNPO, ZCRB1, REX1BD, MFAP2, CDH2, VAT1, FKBP3, CHID1, CDKN1C, COL6A1, HIKESHI, AHCYL1,
TMEM59, OLFM1, CCDC142, PSMA2, GAPDH, FUNDC2, THY1, MMP10, ILK, NFKBIA, CD320, MYCBP, EEF1G, MAFF, CHAMP1, SARAF, ENSA, HPCAL1, FN1, SEC23A, IGFBP4, IDS, TRNP1, CETN2, RABAC1,
SCAMP3, CORO7-PAM16, CYB5D2, ETFA, GMFB, MTCH2, DDX41, ETNK2, SEC11C, MRPL51, MAPKAPK3, HNRNPAB, SERINC2, GNG11, ACO2, CMPK1, CALR, MMP2, UHMK1, TBC1D9B, RPL17-C18orf32, OAF, C19orf53, TMEM158, CTSZ,
WDR77, ATRX, AMPD2, CIAO2A, PPP2R1A, NDUFA8, THBS1, SSR1, G0S2, DGKZ, KLK6, ORMDL1, TMEM237, DKK3, ALPL, HGS, TIMM17B, NSG1, ANKH, ASPH, RPL34, TMEM167A, LSM3, COPS7A, WDR1,
NQO1, UBXN6, TIMCC, CYSTM1, HDLBP, TRAM1, WASHC3, SCARA3, ARL6IP6, C18orf32, IDH3G, VDAC1, SLC2A4RG, ATP1A4, FLNA, CCDC74B, TAF6, TMEM123, UQCRHL, GSTO1, RNF227, USF2, ATPAF1, MARVELD1, SYNJ2,
G6PC3, SLC38A1, PPIC, GABARAPL2, MCUR1, COPZ2, SUB1, SNU13, RTRAF, NPDC1, FSTL3, PCNP, UBE2D4, IPO4, BCL2L2-PABPN1, CD83, SH3BGRL, COX7B, SLC25A23, SHISA5, MSANTD3, NDUFS8, ANTXR1, GDF9, FKBP2,
TAF1D, NDUFA12, KRT85, FAAP20, EEF1A1, RXYLT1, SERPING1, CDC37, ADAM19, CPNE2, TRAPPC10, SLC6A8, PEX19, A2M, TMEM45A, CD46, LGALS3, SEPHS1, ATP5F1C, WBP2, TOMM22, GNB1, PNKD, RTN3, DCTN2,
KLHL5, SURF1, PTTG1, MRPL23, SLC12A5, CLNS1A, PXDN, CSKMT, HEXA, TMCO1, HYPK, KIFC3, ATP5PO, PAPOLA, EDEM1, UBE2F, EMD, TUFM, GLTP, FAM120A, BTG3, CCT4, TAF13, PTPRN, RPL29,
ETFB, ZNF358, RPL22L1, YIF1B, KRT17, GINM1, CMTM6, PLK5, TFE3, MYO5B, MBOAT7, CNIH4, EEF1D, PSMB6, SLC25A37, WDR83OS, LRP3, KRT7, SNRNP27, KHSRP, CENPN, PRAF2, YIF1A, NUDT1, DPAGT1,
TPM3, MTHFD1L, MICOS10, GPR137, MORN2, TPT1, SLC25A11, TTL, HAGH, AP1S2, SETD7, HRAS, C5orf15, HDAC1, NOC2L, SRFBP1, SCRT1, KDM5B, COPS8, RFTN1, MSRB2, CAV2, EDARADD, RPL19, POLE4,
SLC39A6, SLC39A1, POLD2, CAMK2N1, SMYD2, FBLN1, IL11, RPL37A, DSTN, PLOD1, MCUB, RNASET2, SERPINE2, FUCA2, SUMF2, DAZAP2, TYW3, SUGCT, CNN2, ABHD14A-ACY1, AP3S1, YIPF6, TSR2, PCSK1N, XPNPEP3,
RNF5, CCDC124, NDUFC2-KCTD14, ATP5PB, NDUFB1, TECR, CCNY, TMEM258, PRMT1, ITGA3, AMZ2, SFXN3, GGCT, NAA38, UXT, ABHD12, MFAP5, RSU1, CCT2, ERGIC2, SPANXB1, VBP1, AK5, ARL2, TRAP1,
UBXN11, FAM20B, GLO1, NDUFV1, CHCHD5, SUPT5H, CTDNEP1, RPIA, PEMT, MAMDC4, SNRPN, LAPTM4A, RBP1, DAZAP1, PDCD2, APMAP, SEC11A, VAMP7, CANX, AKR1A1, MLF1, TMEM126B, SIGMAR1, CD276, MBTPS1,
CKLF-CMTM1, ACTN1, CCT6A, NDUFA10, C1QBP, MSRB3, M6PR, FKBP10, CENPV, GPN1, YWHAZ, SSBP1, ST6GALNAC4, MANF, UBE2V1, EFEMP2, SLC75A1, TMED5, NDN, FAM162A, DPY19L1, ILF2, SLC27A5, EIF3G, ATP1B2,
TAPBP, COLGALT1, SOAT1, LHPP, DPM3, RBM24, SELENOK, SDHC, RAB4A, NDUFC1, MRPL42, CFAP36, TRAF7, PCGF5, CHPF, TMEM254, CKB, SHKBP1, NFKBIZ, APP, UBE2Q2, PARP6, PDIA4, TIE1, UBE2E1,
SREBF2, C11orf24, CGB2, CYFIP1, FZD8, BTBD1, SKA2, ZNF853, GNG12, ANOS1, GANAB, BACE2, RIOK3, MCTS1, GM2A, BIN1, MOSPD3, GRINA, UROD, ADAM9, MIA, NEK4, ARLN, CNRIP1, AKR7A2,
PCMT1, CPNE1, RNF141, HPS1, PCNX3, FDX1, TMEM208, UNK, PHYH, FUOM, AGBL5, PIGL, SHC1, HSD17B10, COMMD8, ZNF428, GNPDA1, SPATA20, KIF3B, MAGEB2, DPY30, ERGIC1, EMC1, TWSG1, CCT3,
PTPRN2, ATG12, CRTAP, SPA17, ACTN4, ANAPC15, ANKRD44, TTLL12, ARPC5, STYX, STX8, LYPLA1, AKT2, PDLIM5, C6orf15, MYL5, HAL, TNNI3, SLC25A6, TMX1, IFT57, COL4A1, OGFOD3, CCT8, SH3KBP1,
RAP1A, SDHD, GRK2, GTPBP6, MICA, GULP1, FKBP8, ATP6AP2, SMPD1, MYADM, COPE, OCIAD1, GALNS, WDR45B, DNAJC10, RGL2, NT5C3B, MZT1, HDGFL3, PRNP, SNAI1, RWDD1, ATP6V0C, NEGR1, TIMM10,
UBE2D3, STUB1, C6orf52, CFAP58, GNPAT, WASF2, GAREM2, WWC3, LAMTOR2, CCZ1B, CRTC3, HSF1, BORCS7, MRPL13, RABEPK, APOBEC3C, CRELD1, PSMB1, RCN3, BZW2, AK2, SH3GL1, CCNB1IP1, PORCN, PXMP2,
SEC61A1, CHLSN, FSCN1, GPX3, OGFRL1, CRYAB, IFI6, ATP6V1D, CIZ1, HDDC2, CENPH, CALB2, EMC3, PTN, ATP5IF1, HDAC3, INPPL1, TTC7B, ANXA11, SELENOT, PPP2R5C, NEK7, EXOSC5, LAP3, TSLIG1,
EIF4EBP1, CHMP2A, ICE2, ATP5F1D, NDUFAF2, SRD5A1, CHPT1, RTL8C, ACAP3, TMEM245, CDC50A, STMN1, LDOC1, ZNF511-PRAP1, COPRS, FBXL6, ABLIM3, CPNE3, CDHR3, SFXN1, EDF1, JMJD8, RNF167, RUVBL1, TRAPPC6A,
ELOA, MSRA, PON2, GMFG, THOC3, SCARB1, SNX16, PPP1R11, KRT8, PTS, PAGE5, TUBB2A, PAQR5, CISD1, HIBADH, NCLN, SNAP23, PTP4A1, MTHFD2, CCDC69, TMPRSS4, MFF, SYNJ2BP-COX16, PSMA4, LRRC75A,
UXS1, SSRP1, IFITM1, RAB31, TMEM9, CRELD2, CDK16, HAMP, ERLIN2, FBXO17, BEX3, EMC7, GSTM3, EMC4, S100A13, BZW1, CCNT2, ARMC10

Decreased expression (2879):
POP7, RNPS1, KEAP1, MAP7D1, TUBB4B, SAC3D1, HSPA8, FADD, METRNL, MRPL14, SPPL2A, NUP62, MRPS34, MCM3, ID1, SCO2, MRPS18B, NXT1, USP22, ATG101, DHRS2, NNMT, SAFB, CSTF1, SMIM12,
CKS2, PUF60, PCBP1, CSNK1D, RTCB, IP6K2, CANT1, XBP1, TNFRSF1A, CDCA4, RNF26, ZNF574, LDHA, MEPCE, SRSF3, ZNF581, TAF7, PRAME, HJURP, MRPL36, CALM2, RRP36, MYEOV, KRT10, THAP11,
DNAJA1, SMG9, CEBPB, UBC, OXLD1, UBE2I, LUZP1, TPGS1, REXO2, TUSC1, MED10, MRPL49, TMEM115, MRPS2, SDHAF1, C14orf119, AEN, EMILIN2, PDLIM4, HBP1, CENPF, APEX1, ALDH1B1, FHL2, CCDC12,
MOB2, SPATA2, SCYL1, TARDBP, EDN2, CDCA8, BAK1, PDXK, UBE2J2, LRRC47, KAT5, NR2F6, MRPL34, MAGEF1, RHNO1, NSUN5, TRAPPC3, ARID1A, PHLDA3, TACC3, PRKD2, CHAF1A, FEN1, PITPNB, GEMIN4,
RPL7A, NCBP2AS2, HSPA1A, CLDN4, ZSCAN29, VAPA, PRCC, BCAR1, JPT1, ZNF593, MED6, GTF3C5, BMP4, MRFAP1, KIF2C, PRKRIP1, PAF1, HNRNPDL, MRPL10, MRPL44, PAFAH1B2, PLEKHG3, RNF220, SLC38A2, IRS1,
PMM1, POLR2B, TFIP11, ABCF3, TRIAP1, TBCC, SDHAF2, CCDC32, PSMG4, MRPL41, CDC42EP4, DNAJC9, CHMP7, CDCA5, SRSF5, TNS3, TOP2A, MARCKSL1, CYREN, ISCA2, NINJ1, CDC6, CCDC97, MRPL16, PHF23,
AURKB, UBE2C, UBTF, SS18L2, HAUS8, THAP7, TMEM223, CCNE1, ISG20L2, SUV39H1, SERTAD1, UBXN1, FOXD1, E4F1, TMEM177, DTX2, EIF4ENIF1, CDC20, ABCF1, CCNO, LSM10, PCNA, YLPM1, HNRNPF, RTF1,
ARF1, ZCCHC3, TENT5B, MELK, ZNF609, KAT8, TRMT2A, ZNFX1, FASTKD4, SERTAD3, ZBTB5, CNOT1, AURKA, PARP2, TSPAN5, DGCR8, JAGN1, RBM23, RHOG, AAR2, EFNA1, RNF34, FRMD8, CHMP6, ARFGAP1,
PJA1, CYTH1, XPC, TIMM9, PMPCA, KIFC1, APEX2, AKIRIN1, PPAN-P2RY11, PRPF4, FBXL18, PDRG1, ILKAP, GPRC5A, CSRNP1, RBM12, MAP2K3, KPNA2, LSM14B, KCTD14, JUND, RBBP6, OGFR, MRPL58, PSMD3,
ELOF1, UQCC3, FOSL2, NUDT2, POLA2, TMEM186, TRIM16, FZD2, CDT1, TANK, DUS2, USP7, KIF22, NAIF1, RPP25L, MRPS17, FJX1, PSRC1, TACO1, RIOX1, SDHA, CTR9, PNMA6A, SNAPC2, CDC34,
ARHGEF19, ZNF579, SNUPN, TMEM11, MID1IP1, KIF18B, RBM22, SPSB2, CHMP1B, PLK1, PMEPA1, LZTS2, YDJC, SAP130, DNAJC5, TIMM44, IGBP1, GRWD1, NASP, ASB6, FAM111A, C1orf216, DCUN1D5, CHERP, TRIB3,
GNB1L, POLR1A, CTU1, RP9, ALKBH4, RRM2, SNRPA1, IP6K1, SOX4, DNTTIP1, TOMM70, NUP214, CDK11A, CCNA2, CCNF, RRP12, IBA57, LRRC14, CCNB2, GPN2, AFG3L2, MSRB1, BOK, OVCA2, EID2,
RTL10, RPUSD2, EXO5, ZNF346, RGS3, CENPO, POM121C, LUC7L3, KLHDC8B, WDR82, N4BP1, DDX23, NFKBIE, TGIF1, TSPYL5, ZNF3, COMMD5, JMJD6, ARID5A, RGMB, MRM3, PHF20, NOP16, PUS1, PCIF1,
RARA, HIF1AN, UCK2, POLDIP3, SYNPO, TRIM27, ASPHD2, TUBB, RBM14-RBM4, TRIP6, DDX54, MKI67, TSSC4, CCDC102A, MRPS26, IWS1, DAB2, GUCD1, NFKBIL1, OSBP, POLR1D, DDB2, ORC5, PSMG3, BAZ1B,
CCDC137, PROSER2, DDX17, TWNK, IST1, SALL2, STARD7, AP1G1, DDX56, UBL4A, PLCXD1, SOX12, MPV17L2, RMP64, COLEC12, VPS33B, MAP1S, ZNF133, SRP68, ASB1, CKAP5, TBC1D14, NAB2, TP53RK, CCDC9B,
TRIP10, BMS1, TRAPPC4, PRMT2IP, DMAP1, BYSL, XPO1, MT1E, CHKA, PRAG1, EXOSC4, SREBF1, VAPB, WBP1L, SNX11, CEBPG, SF3B3, MUL1, PHF5A, GTF3C4, GNL3, FTSJ3, TMEM37, ZNF689, EIF4A3,
NAT9, RBM38, CBX2, BUB1B, CCNB1, ADNP, KNOP1, BRF2, WDR33, UMPS, PSMG2, MFAP1, SPATA33, CHD8, KIF23, AHNAK2, AP5B1, ADNP2, CXXC5, ANAPC7, ORAI1, SNW1, RAB35, TRAPPC12, KIF7,
ZNF747, RBM5, DLGAP5, ING4, INTS5, TIMM10B, GPAT4, GSDMD, BIN3, APOLD1, PLK2, DOK1, AVPI1, TINF2, TIMM23, COA3, SMIM29, ARF6, TRIM47, MRM2, PIGC, BMERB1, ARMC7, CHAC1, UBIAD1,
NR1D1, ANKRD54, SNX5, ZMYND19, SKA1, TCF15, TRAIP, MED8, STARD8, TIMM22, TUBB2B, RASSF7, TERF2, SRSF1, DHX57, MCM10, PTRH2, INKA2, TXLNA, MRPL12, EFNA4, NDUFS2, NXF1, SNRPB, TPR,
SLC12A7, DNAJB1, EXOSC2, BUB3, FOXJ2, UBAP2L, ZNF263, SOX9, CD2BP2, SYS1, TRIR, IRGQ, RRP1B, RIPK1, STIL, LUC7L, GORASP2, COA7, MOGS, KRI1, PLEKHF1, HPS6, COX19, SIN3A, MCAT,
BAG2, MRPS23, STIP1, SH3RF3, SLBP, TTF2, NTMT1, LIN9, RBM28, RAB11FIP1, HDAC7, ATRIP, OTUB1, DCP1A, DCLRE1B, ZBED1, DTL, TRIM26, TUBB6, OXA1L, ARHGEF40, C11orf68, MIEF2, HRCT1, PPP1R26,
PNMA1, MON1B, UBE2Z, FAAP24, LONP1, OSER1, SRRM5, TUBA3C, NSDHL, SLC61A1, C1orf198, GGA3, PI4K2A, TTC31, NDEL1, KANK2, PHAX, SUGP2, ARFRP1, SAP30BP, FZR1, RAB7B, MVK, PHF13, ZNF791,
CCDC127, SETX, RTN4R, CSTF2T, GJD3, MAPKAPK2, TPRN, ZBTB45, SNRNP40, TAOK1, SRSF4, DNAJA2, BRD8, C2orf42, RUNX2, DAXX, CDK13, LRIG3, TRIM56, WDR74, SYTL3, FANCA, IVNS1ABP, FIZ1, ZNF622,
CCAR2, RAB32, MRPL9, SMAD3, CDPF1, MEX3A, PPIL2, PIAS1, LRRC42, CDC25C, FAM110A, CYTH3, DCUN1D2, GID8, LMCD1, ANKHD1-EIF4EBP3, SNRNP70, PPP1R8, CHMP1A, RNMT, KMT2E, KCTD10, SPOUT1, UBAP1, TXNL4B,
KCTD2, PLAGL2, MED22, TTI1, DNAJC30, YTHDF1, RAP2B, GNG5, MRPL46, KDM5A, TSLIG2, RNASE3, ZNHIT2, SPECC1L, RAD21, BOLA1, MALSU1, MAP3K14, MRPL57, C19orf81, STX5, GOLGA2, CCNL2, ZNF7, MRPS11,
DCP1B, UBE2O, PSMD7, PISD, NLRX1, HMGCL, KLHDC2, TTC23, VEZF1, MYO9B, APPBP2, CDC42EP3, TPST1, HIRIP3, NSMCE3, NLE1, GET4, TLE3, TOR1AIP2, DTYMK, MPHOSPH9, RAB11FIP5, SHB, RND3, DDIT3,
ACTR5, RELA, CCNJL, STX18, PRPSAP1, DDX5, PFDN1, TMEM222, TCEAL8, SDR39U1, GTPBP2, SATB2, RAB1A, ARHGEF7, DUSP11, ASAP1, SCAND1, RECQL5, CARHSP1, TELO2, MAD2L1BP, RTKN, KBTBD4, DIDO1, TMEM60,
PNRC2, TSEN54, SLC1A4, SERPINB6, PPP2R2A, PES1, ZBTB17, NFIL3, CUL1, CCHCR1, NIPSNAP2, DYNLL2, ATXN7L3B, CHTOP, TTC9C, NOL11, SDF2L1, HEXIM1, PIP4P1, OTUD3, TGIF2, PPCDC, CHST10, BCL10, ERCC3,
DPEP2, XPO6, CRADD, AKAP8, YIPF5, RABIF, SNRPG, TRIM11, DAPK3, MRPL17, CSNK2A2, PPFIA1, TRADD, SIPA1, DNAJB2, ZBED8L, SLC25A44, ELP3, ZNRF1, TRIM3, SETD1A, NUP85, UCK1, AXIN1, ELMO2,
HOXA11, TMUB2, MED12, ZBTB42, PPP6R3, SLC39A3, EGLN2, U2SURP, MRPL15, BAG3, PLXNB2, HDGFL2, LRRC20, SMURF1, MRPS9, SRSF6, RING1, STAU1, HMOX2, RSRC2, MTREX, DOHH, ARHGEF39, MRFAP1L1, MAPK14,
RNF216, ZFPL1, GPKOW, EMC6, NAT10, CTDSP1, TSLIG3A, RSL1D1, DHX30, SLC2A1, CTNND1, TYSND1, TEDC1, PIGBOS1, NOL9, RBM10, JMJD4, SMC4, HERC2, RXRB, CRK, PPM1G, SPC25, PDE4A, AUNIP,
C19orf25, RAB24, SIAH2, KPNA6, MIGA2, USP1, NPRL2, MTUS1, PPIF, TBPL1, ARL8A, INTS9, DYNC1LI1, DAGLB, CPSF4, POLR3D, MRPL40, CNOT8, RIMS3, GPR162, NECTIN4, NME6, GNAZ, CDCA3, DUSP14

Link: https://pubchem.ncbi.nlm.nih.gov/compound/3025986
